# CD97 knockdown 96h HA1E

Organism: Homo sapiens
Source: Enrichr library L1000 Kinase and GPCR Perturbations
Set type: genes differentially expressed after knockdown, knockout, mutation or overexpression of the named gene
Resource: https://clue.io/

Up-regulated or higher (300):
ACHE ACOT11 AGR2 AKR7A3 ALOXE3 ALX3 AMELY AMOT ANKS1B ANXA2P3 AOC4P ART1 ASAP3 ATAT1 ATXN7L1 ATXN8OS AVPR1A BARX1 BMP8B BRD7P3 BRF1 BTRC CABP2 CACNA1E CACNG1
CCDC134 CCDC82 CCN2 CCZ1 CD28 CDC14A CDKL5 CENPO CHRNB3 CHRND CHRNE CIB2 CLDN14 CLSTN3 CMA1 CNGB1 CNNM1 CRACDL CRHR1 CRX CRYBB2 CRYGA CTNS CUL5 DCAF4
DELEC1 DENND6B DHRS1 DISC1 DKFZP434A062 DOCK6 DRD3 DRD4 DRICH1 DSCR4 ECE2 EFCAB6 EFNA5 EIF4G2 EIF5A2 EMX1 EPS15L1 ETV2 FAIM2 FAM215A FETUB FGF22 FLRT1 FN3K FOXB1
FOXC2 FOXD3 FOXN1 FZD8 G6PC2 GABRR2 GALK1 GDF2 GDNF GHSR GIPR GJA9 GLRA1 GNAO1 GNAT1 GNRH2 GPATCH4 GPR25 GPR31 GPR32 GPR37L1 GPR63 GRIA4 GRIN1 GRK1
GUCY1A2 GUCY2D H2AC18 H2AC4 H3-4 H3C3 H4C13 H4C7 HCRTR1 HIC1 HIF1AN HIVEP3 HMCES HOXD12 HOXD9 HTR1A HTR7 IGH IGHMBP2 IKBKE IKZF4 IL36R INPP4A IRS4 JAK3
JPH3 KCNA10 KCNA3 KCNC2 KCNIP2 KDSR KERA KLF8 KLK14 KPLCE KRT19P2 KRT32 KRT37 KSR1 LAMA1 LBX1 LILRA5 LINC00588 LLPH LOC145678 LOC399904 LPL LRIT1 MAGEL2 MAP3K10
MAP3K9 MAPK11 MAPK8IP2 MARK2 MC1R MCPH1 MEAK7 MED31 MIR600HG MOS MRPL41 MRPS18C MRPS22 MTMR8 MTNR1B MUSK MVD MYBBP1A MYL7 MYO10 MYO7A MYOG NACA2 NENF NOC4L
NOP14-AS1 NOS1 NPAP1 NPFFR1 NPHP4 NPY2R NTN1 NTN3 OBP2A OCLM OR10C1 OR1F2P OR2H2 OR7C1 OTOF P2RX6 PCBP3 PCDHA10 PCDHA2 PCDHB1 PDX1 PDZD7 PGK2 PIGL PIWIL2
PKDREJ PKNOX2 PPARD PPFIA3 PPP1R2C PPP1R37 PPY2P PRDM10 PRDM11 PRDM16 PRKCG PRMT7 PRPS1L1 PSKH1 PVT1 PYGO1 RAB35 RAB7A RABIF RAPSN RBBP9 RBMXL2 RBMY2FP RBPJL REEP2
RGS12 RIN1 RLBP1 RND3 RNF139 RPAIN RPL17 RPL30 RPL7 RPLP2 RPS13 RPS6 RUBCN RXFP3 S1PR2 SAA3P SARDH SCIN SCLY SCN2B SCNN1D SCNN1G SEC14L3 SEMA4F SIX5
SLC13A2 SLC25A42 SLC38A7 SLC39A2 SLC49A3 SLC66A3 SLC6A2 SLC6A7 SLC7A10 SLC8A1 SLC9A7 SLIT1 SNTB1 SOX1 SOX15 SPIDR SSTR1 SYT12 TAAR2 TAAR3P TAGLN TCL6 THAP3 TMEM121 TMEM209
TMEM238L TNK1 TNMD TNR TRAV8-3 TREX2 TRIM17 TRIM46 TRO TSLIG2 UBE3A VAX2 VIM VPS33A VSX1 WDR59 WNT1 WNT6 XCR1 ZBP1 ZBTB7A ZCWPW1 ZFP36L1 ZFR2 ZNF771

Down-regulated or lower (300):
LRRC36, ELP4, GNG13, MTMR3, GPN3, ULK2, LINC00328, TLE2, KRT35, INCENP, CNTNAP3B, CCDC28A, SIL1, KIR2DL2, NUP214, RAB11FIP3, DNAI2, RBPMS, IFT140, MSH4, SENP6, NF1, C2orf68, TJP3, ATP11A,
RAB40AL, LYL1, USO1, SLC5A2, MADD, SPACA1, ZNF839, FASTKD3, BCL2, MKRN7P, DCUN1D2, BARX2, DDO, SNAPC4, RECQL5, STK11, POLE, CAPN11, CRYBB2P1, PREX2, HR, SYNC, PGM3, KIF25, DCTD,
CEP162, FBRS, NASP, SOX30, KHNYN, TXLNG, CRY2, ATP10A, CEP72, ZNHIT3, FLJ11292, IFT38, DCAF10, NONO, TAAR5, GRM1, POLR1F, GTPBP1, VN1R1, RHOT1, FNDC11, TYMS, TTLL5, DYRK1B, PHIP,
RHO, DHX8, SOS2, EPM2A, HEMK1, TRIP4, SAP30, PPEF2, PDE1C, TTC33, GSTT4, NUP54, SEC24D, PSPN, IFNA10, NRIP2, FTSJ1, PIK3R4, CCNT2, SF3A3, UTP14A, NFX1, CBLN1, CBX8, EDRF1,
BBS1, ZIC4, ETAA1, TAS2R14, TBXT, SNW1, KANK1, MCRS1, RYK, SPTLC3, USP5, CAPN10, SMR3B, C1GALT1C1, LRRC23, ALDOAP2, HLCS, DDX23, KLF17P1, DRC3, PNPLA6, ARHGAP24, ZNF587, HMG20B, UBOX5,
ZZEF1, CRIPT, CDADC1, SCAND2P, FAM182B, BRD3OS, CACNG5, SLC4A1AP, CHRNA2, ZNF287, ATOSB, SAP18, MVK, DCAF15, CBY1, NAA11, TCP10L, ZNF550, KIR2DL1, FBXW4P1, RFC1, HFE, GOSR2, EWSR1, ATP6V0A2,
GALK2, TRMT9B, TRMT2A, CENPC, MECP2, LIPC, SLC25A30, TXNRD2, MSH6, PIK3C3, WRAP73, GDF15, NOL12, CEBPA, OR51E2, ZNF419, ATP6AP2, ZNF205-AS1, NR6A1, VPS26C, RARB, SPATA6L, DNAH7, KRT85, EZH1,
GPX5, ZNF280B, GJC2, RUSF1, ACTR1B, TSPAN4, IQCB1, TAF4B, ECE1, FYN, MYBL2, TWSG1, DIS3, TRMT44, PRAMEF12, H2BC3, CACTIN, RFX2, MTCL2, ABL2, LMAN2, TMPRSS2, PRKAA2, COL4A1, FAM149B1,
ZHX3, CRYGB, GTF3C5, GRIN2C, SCMH1, TAS2R7, ING1, PTTG1IP, KIR3DX1, HCCS, BAHD1, LRRC75B, METTL25B, DGCR11, KAT8, DRC4, ASPM, ERBB3, TRMT61B, MTERF4, ACKR5, PCGF1, MFSD12, FAM186A, FAM174B,
WDR4, CDKN2AIP, GUCY1B2, PLCH1, POLL, PPP6R1, SMR3A, BMP3, RCN3, AARSD1, LPCAT3, KLHL20, NAGLU, NYX, HDGFL3, PRPF31, KIAA0087, SFI1, MAST2, SLC13A4, ONECUT1, PAXBP1, TRMT1, PKLR, OCRL,
IL22, FBXO38, POLR2C, AGFG2, TBX1, ABHD8, HCFC1, ZNF343, ZNF227, MAML3, TAF4, CDK10, ING2, PRR14, PDE3A, TRIP11, EPOR, E2F1, TRAFD1, EXOC7, TIMP1, CHAF1A, TRPM3, ELP6, CNOT8,
SMG9, ZNF75D, PES1, PAPOLG, PSG1, PIN4, PLCL2, HERC2P3, LPAL2, SAP30L, THOC5, BAZ2B, ATG10, FAM120C, MORC2, ITGA2B, ABCD4, CSF2RA, YJU2B, SEC23B, COPE, IL21, MAN2A2, GFI1B, PHAF1
